Organism: Homo sapiens
Source: Harmonizome dataset Carcinogenome Chemical Perturbation Carcinogenicity Signatures
Set type: small molecule perturbation
Association: gene-small molecule perturbation associations by differential expression of gene following small molecule perturbation
Measurement: gene expression by L1000 assay

Increased expression (20):
- CHMP6 (charged multivesicular body protein 6)
- CXCL2 (C-X-C motif chemokine ligand 2)
- MAP7 (microtubule associated protein 7)
- CEBPD (CCAAT enhancer binding protein delta)
- LCN2 (lipocalin 2)
- C2CD2 (C2 calcium dependent domain containing 2)
- AMDHD2 (amidohydrolase domain containing 2)
- ABCC5 (ATP binding cassette subfamily C member 5)
- TIMM22 (translocase of inner mitochondrial membrane 22)
- SLC27A3 (solute carrier family 27 member 3)
- MAPKAPK2 (MAPK activated protein kinase 2)
- CARMIL1 (capping protein regulator and myosin 1 linker 1)
- CHAC1 (ChaC glutathione specific gamma-glutamylcyclotransferase 1)
- NUCB2 (nucleobindin 2)
- NUDT9 (nudix hydrolase 9)
- TENT4A (terminal nucleotidyltransferase 4A)
- DIPK1A (divergent protein kinase domain 1A)
- MAPKAPK5 (MAPK activated protein kinase 5)
- MEST (mesoderm specific transcript)
- UGDH (UDP-glucose 6-dehydrogenase)

Decreased expression (21):
- TLR4 (toll like receptor 4)
- ZNF586 (zinc finger protein 586)
- C2CD5 (C2 calcium dependent domain containing 5)
- FBXL12 (F-box and leucine rich repeat protein 12)
- OXA1L (OXA1L mitochondrial inner membrane insertase)
- HAT1 (histone acetyltransferase 1)
- TARBP1 (tRNA guanosine 2 -O-methyltransferase TARBP1)
- HERPUD1 (homocysteine inducible ER protein with ubiquitin like domain 1)
- PLEKHJ1 (pleckstrin homology domain containing J1)
- TLCD3A (TLC domain containing 3A)
- PECR (peroxisomal trans-2-enoyl-CoA reductase)
- HSD17B11 (hydroxysteroid 17-beta dehydrogenase 11)
- MAP4K4 (mitogen-activated protein kinase kinase kinase kinase 4)
- LDHD (lactate dehydrogenase D)
- RPS5 (ribosomal protein S5)
- ST6GALNAC2 (ST6 N-acetylgalactosaminide alpha-2,6-sialyltransferase 2)
- SLC75A1 (solute carrier family 75 member 1)
- DDIT4 (DNA damage inducible transcript 4)
- CIAPIN1 (cytokine induced apoptosis inhibitor 1)
- FBXO3 (F-box protein 3)
- GASK1B (golgi associated kinase 1B)

Set: CRCGN010_HEPG2_24H:E01
o,o-dimethyl s-[(4-oxo-1,2,3-benzotriazin-3(4h)-yl)methyl] dithiophosphate 21.2 um perturbation at 24 h in HEPG2 (Carcinogenome)
